# A549 LINIFANIB 10NM 24H

Organism: Homo sapiens
Source: Enrichr library Sciplex Drug Perturbation Signatures 2025
Set type: genes differentially expressed after treatment with a drug or compound
Resource: https://jaspar.elixir.no/

Up-regulated or higher (499):
KDM2A, IGF1R, AKR1C1, CXXC5, CEMIP2, GALNT14, AHCY, TRIM33, ZNF592, ZNF618, GPAT3, LRRFIP1, SEC61A1, PNRC1, CNOT11, KRT8, SMYD3, ILF3, LARP4B, S100A11, TRIM44, DENND5A, SDK1, CDK13, ABHD2,
CLTC, HERC1, SLC9A2, LCLAT1, RABGAP1L, SRP72, ECT2, GSK3B, RPAP2, ITPK1, WWTR1, MYADM, ADCY8, POLR2A, FBXO9, SRSF10, TTC3, CPLX2, FNBP1, GLS2, NOP56, DCBLD2, INPP4B, ANLN, ZNF277,
ZRANB3, ZC3H13, CCDC88A, PUM3, ANKLE2, AFG2A, TUBB, SSBP2, EIF1, SCCPDH, CDC42SE1, PARD6B, CACNA2D1, ABHD12, PLPP1, ENO1, KIF14, UBE2Z, HACL2, MED15, HINT1, PDE10A, EPB41L1, BRIP1, LTBP4,
TRIM11, PLCE1, PPP6R3, RNASEK, GATAD2B, POLG2, PIF1, EPDR1, RESF1, ARPC1B, GIGYF2, B3GALNT2, KMT2C, NONO, UBE4B, ACTN4, SPATS2L, ARL2, SLC7A5, MED14, NARS2, DYNC1H1, KIF3C, PPM1H, SCD,
BCAS3, FLNA, FRMD5, HUWE1, HSPB1, APPBP2, AP1B1, CHD4, RPS6KB1, AKR1C2, RORA, TBL1XR1, TIAL1, FGFR4, NCAPD2, XPO1, ZNF292, SMC4, KRT19, ATF7IP2, SDK2, NFU1, P4HB, FAT1, TTLL10,
ELF3, PIGN, ARIH1, AP1S3, ZNF148, AKR1B1, SSR1, HELLS, CD44, OSBPL3, TPD52L1, FGD6, DDX6, MAP7, SQLE, CCDC125, PTPRA, SLF1, SCAMP2, SRC, DOCK7, RIC8A, CUTC, FUT8, SLCO3A1,
PPP3CA, SNX3, RPS3, NIPBL, MINK1, SLC23A1, GSTP1, PDZD8, EBF1, UBR4, VPS72, COMMD1, HSP90AA1, CAMKMT, UBE2G1, IRS1, NCKAP5, MKLN1, HSP90AB1, PHF3, SLC35F3, ITGB3BP, OAZ1, SEC14L1, ESR1,
WNK1, GREB1, FTL, SMARCB1, MED13, PSMC3, LDHB, SLC7A2, UBE2M, RNF167, AHNAK, SYT1, UBE2D2, TMPO, SEMA3C, STT3B, CEP128, ITGAV, GFOD1, ATAD5, DLG1, CCDC12, ANP32B, PIBF1, HECW1,
MED24, MORC4, TKT, RPL31, SMAD6, SIMC1, MYH9, CAVIN1, SLC27A2, TP63, BMPR2, COX7C, PTMA, PACS1, ARHGEF12, FDPS, TBC1D5, MICU1, AOPEP, CENPK, AUP1, MAU2, NUDT5, KIAA0319L, CCND3,
RHOBTB3, NPLOC4, RDX, SETX, SFI1, RTN4, CAMK2N1, ATRX, PRKRIP1, ZNF217, CAPZB, SGCG, NUP160, CCND1, ZNF274, NR2F2, DOCK4, CFAP44, AP3B1, SLC35D4, ROCK2, UBTF, PDE7B, TUBA1B, WNT7B,
SOX4, CHSY1, MLXIP, PROC, IPO9, U2SURP, PPP1R12A, ASPM, ICE2, RNF207, MRPS11, PABPC1, PRKDC, IRF3, TBX3, TAC4, TUFM, HDAC4, MALRD1, CMIP, MRTFA, AGPS, VCP, SOCS4, POLR2I,
RPL30, RNASE12, TM7SF3, HNRNPUL1, STAT6, USP32, PARD3, PRKAR1B, KTN1, TROAP, POLR2L, NIBAN2, PRSS23, RPS18, CEP85, MTPN, ECE1, PDS5B, SULF2, NSD1, LGR4, APTX, PRKCE, CDYL, KRT18,
TAF3, CELSR2, AHNAK2, CLPTM1, RBM41, MAP3K9, KAT6B, PLXDC2, PRKCA, MGST1, LOC112694756, PTBP3, MAP4, CKAP5, MYO1E, FBH1, KLHDC10, CCNY, SRSF3, PRELID2, LIN52, CDCA2, HNF1B, COPS3, TTC1,
IL18, PDSS2, GTF2IRD1, SMOX, DIAPH1, RBM15, POLR1A, HACD3, SLC39A7, KIAA1328, AP4E1, CYB561, LCOR, PSMB3, MCM4, YWHAE, ELOVL7, IARS2, MAPKAP1, CRTAP, ARHGEF11, TNPO2, TRIM37, TPI1, CENPF,
ARHGAP11B, TASP1, TRERF1, PBX3, SERTAD2, TAFA5, TLN1, GTF2I, PLCB1, CLASP1, PLEKHA7, UBA2, DTX2, ZNF532, PIR, EXOC4, CDC42, RGS17, COL5A2, RGS3, DDX56, KIF3B, MPG, LAPTM4B, WDR37,
ZFYVE16, SRGAP1, TEAD1, KMT2A, DST, APRT, VOPP1, IMMP2L, PRMT3, PCGF5, VMP1, SLC24A3, PAAF1, KAT6A, VEZT, SLC25A1, HIF1A, EIF5B, TACC3, ATXN7, FBXO11, RAB11FIP3, ERC2, FBXL17, TACC1,
FBXO17, TARS1, TCF12, DSCAM, MYOF, CLIC1, ADAM9, CUEDC1, MRPL4, OS9, ZSCAN5A, S100A4, YWHAB, WASHC4, KPNB1, NRCAM, GAPDH, MMADHC, EIPR1, PNKP, RPS2, NFIA, STAU2, PKM, DTD1,
PRR14L, CUL1, ELF2, MKI67, SMIM44, GALNT10, GNPDA1, SH3BP5, TFRC, PHB2, TFE3, GPBP1, ATP1B1, PSME4, EDN1, ANXA1, RNF24, PIK3R1, DNAJC1, CATSPERB, MYO10, BECN1, SPIDR, ATP6V0A1, GFRA1,
BCLAF1, STIP1, RBMS1, FOXK2, WASF2, DHX36, RPS23, TRIM56, TBL1X, CCDC91, MACF1, WBP1L, WWOX, GM2A, BASP1, PRRC2C, RPL38, TPX2, INVS, VDAC2, TMTC4, DDTL, EEF2, PMS1, FAM168A,
MLEC, IDE, ATP2B1, BABAM2, RPS11, CENPE, RPL32, METTL16, SCUBE2, TMSB10, RNASE3, SYTL2, ELP4, BRI3BP, CD81, KEAP1, MON2, ELP2, MRPS14, SUMF2, CNKSR3, AAGAB, ZFHX3, SEC62

Down-regulated or lower (500):
CLN6, IGF2R, GNG12, SNX1, CNNM2, COG5, RC3H2, XRCC5, SSH1, RPS5, ITCH, FHL2, ABI2, VPS13A, ADAM17, FAM171A1, SEL1L, VWA8, RPS16, ANKFY1, CA12, FBXO28, NCOR1, MTUS1, SYAP1,
LHFPL2, GSPT1, CAPNS1, CLINT1, GOLPH3L, TCF25, NCOA2, NFATC3, CACNA1D, GRB2, RSF1, FARS2, ARHGAP26, FGA, CHPT1, ZFP36L1, PAFAH1B1, GULP1, SIPA1L3, NDRG3, VASP, DMXL2, RANBP17, LTBR, NKAIN3,
SLC6A16, HEATR1, AUH, MPRIP, TPM2, PIKFYVE, SMC3, ATE1, ST6GAL2, TRA2B, PDE8A, RPS9, RCAN3, PSMD11, HGSNAT, NRF1, HIPK2, RPL37A, TFPI, NUAK2, WDPCP, SHANK2, PPP1CB, GPATCH8, PKD1,
GPRIN3, GRAMD1A, CCT3, DENND1A, GART, GOLGB1, NOSTRIN, LRSAM1, ITGB1, AKAP12, THUMPD2, RPL13A, PGAP1, ANKRD44, ABLIM1, GRIN2D, RPS12, ARFGEF1, CCAR1, TNPO1, USP14, GPCPD1, LPGAT1, ANAPC5, BCL2L1,
WTAP, CDC73, TNFRSF10A, ANKH, HNRNPU, JUP, TBC1D8, TGFBI, LTN1, HM13, CST3, EYA4, WRN, TAOK3, FLVCR1, ABTB3, ACYP2, FHIT, PHKB, ESYT2, LRP8, PLEC, COMT, CDC42SE2, PLAUR,
PTK2, RPRD2, SSR2, KDELR2, RNF19A, HMGA1, NTN4, RPS21, KYNU, TXN2, YBX3, COQ10B, CNTN1, USP36, TRAPPC9, ITSN1, GSR, MTMR12, FAM107B, PDE4D, PRKAG1, EIF2AK2, LPCAT3, NCOA7, AGTPBP1,
RBFOX3, SLTM, SCRN1, RIN2, RAP1B, TM9SF4, PTPN4, ERRFI1, PROCR, PTPRK, CTSL, EXOC6B, DYNC1LI1, NUMBL, HADHA, RPL23, LUC7L, KPNA3, RICTOR, SCAF11, UNC13B, HERC4, CHD1, TUT4, TAF15,
CSGALNACT1, SCAF8, RERE, DNAH14, CTBP2, MAP3K5, CCNT1, CNOT2, MPZL1, WSB1, PLA2R1, ATP1A4, UBASH3B, BTBD7, BDP1, HNRNPL, WWC1, FUS, ANXA4, CLDN2, ZNF609, ETNK1, POTEF, NR2C2, ACBD3,
P3H2, PPP4R1, CHFR, CDC123, RPL19, SEC63, SMOC1, ANKIB1, ABCC3, PCCA, ABL2, TNRC6B, ELP3, SEPTIN6, TUBGCP5, XIAP, PHC3, GCNT3, SLC39A11, PSMD5, YWHAZ, MNT, CAMK1D, MAP3K2, ACACA,
TMC5, ZNF704, ZZEF1, PDLIM5, ATXN1, GPX2, FTO, SLC22A3, JMJD1C, CRK, OSBPL10, BRWD1, FAM13B, CPLANE1, THSD4, TMTC2, WWP1, TNFRSF10B, POGZ, GOLGA4, CLMN, EVI5, NCKAP1, DUSP16, ALDH1A1,
RETREG3, ASH1L, EFNA5, SYBU, BMPR1B, SCN9A, VPS54, MSH2, HMGCS1, LSM14A, PDIA6, PTPRM, NRG1, RAB22A, SERPINA2, USP34, REV1, RC3H1, MYO1D, NFATC2IP, PAPPA, PRKCSH, ITFG1, RPS14, COPA,
SHTN1, YAP1, NR4A1, SH3D19, ABCC4, HIBCH, GMNN, RNF4, ABCC1, UBL4A, ZBTB20, TRA2A, AUTS2, ZNRF3, LAMB1, CAPN2, ALDH3B1, CYP24A1, FER, RPL28, TACC2, FNDC3B, NIN, TMEM87A, SRSF4,
KIF13B, SP3, MAP3K14, PSD3, MDM2, NR1D2, HOOK3, HPCAL1, PDIA4, TMCC1, RHEB, ATP5MC2, FANCL, CCSER2, PSPH, RARB, SBNO1, ARHGEF28, BSG, SQSTM1, SLC30A5, PTPN12, PTGR1, UBE2D3, MDFIC,
SFTPA2, SYCP2, SENP6, REPS1, PATJ, MUC5B, LIMCH1, FOSB, ERBB3, ARL15, LRMDA, SLC2A3, SPIRE1, STRBP, SSH2, EHBP1, BCLAF3, PITPNA, PPP1R13B, SGMS1, CNTNAP3B, NVL, G3BP1, LMAN2, PKP4,
UBE2E1, RPS24, ALG13, EPHX1, CRTC3, PIK3C2A, TRIM24, IFNAR2, PCYOX1, IL15, UBE2N, AGFG1, PLA2G4A, NPAS2, TPM1, ANO10, ZFAND5, ANKRD13C, ZCCHC7, DGLUCY, STK24, GOLGA2, CPPED1, SPATS2, SLC2A13,
WDR33, COA1, SLC9A8, EPS8, GIPC1, ABHD3, SERPINE1, BAZ2B, REXO2, RASAL2, CMSS1, SLC25A37, USP9Y, SH2D4A, FILIP1, PANK2, NEMF, RALGAPA2, PLEKHM3, YIPF4, CYSTM1, VPS53, CDC42EP4, NAMPT, ZYG11B,
FGG, CORO1C, TXNRD1, BAIAP2L1, DHRS3, SEZ6L2, KCNJ14, GFPT1, CS, NFAT5, RHPN2, CHD7, HSPD1, KIAA0319, CNTNAP3, ARID1B, HIBADH, MLPH, MZF1, GALM, RAPH1, HIP1, PDE4B, MAML3, RNF138,
THSD7A, MUC5AC, PHF14, SLC25A21, ADGRG6, PTPN11, METAP2, CNPY3, PHF21A, RHOT1, SEC24B, AKT3, EML4, NFE2L2, PCNX2, GDNF, VTI1A, CHST11, DENND4A, ASAP1, PMM2, MIER1, DOCK5, USP9X, FCGBP,
HEATR5A, PTCD3, POM121, PKN2, EVA1C, TALDO1, MAGT1, FLOT1, NSMCE2, DPP8, PDK4, DNAJC5, SPTAN1, MAP3K20, CP, ANXA2, PLS3, PPA2, R3HDM1, FGB, IPO7, NETO2, PLEKHA5, RAB3B, LRP1B,
VPS13D, PDE3A, DDX46, ELL2, CLSPN, FAU, ATXN3, PCNA, NUP214, EP300, SLC38A9, ITFG2, MEF2A, GRAMD1B, RAP1GAP2, SPAG9, CEBPZOS, SUPT6H, GKAP1, UBE2K, EXOC6, ATP2A2, CLIP4, SEC31A, FNDC3A
